Organism: Mus musculus
Source: Enrichr library HDSigDB Mouse 2021
Set type: gene signatures collected for Huntington's disease research
Resource: https://www.hdinhd.org/

Genes (526):
Abcd2, Abcg2, Abhd6, Ablim2, Ablim3, Acan, Acer2, Acot1, Acot11, Acp6, Actr3b, Adam22, Adam8, Adgrb2, Adgrg1, Afap1l1, Akr1b7, Aldh1l2, Alox12, Ank2, Ano1, Aplp1, Apmap, Arfgef3, Arhgdib,
Armcx3, Armcx6, Arsk, Asns, Asphd2, Asrgl1, Asxl3, Atf3, Atp1a3, Atp1b2, Atp2a3, Atp6v1b2, Atp6v1f, Atp8a1, Atraid, Avil, B4galnt2, Bche, Bckdhb, Bex3, Blvrb, Btbd10, Btn1a1, Btn2a2, Cacna2d1,
Cacng7, Calcrl, Ccnd2, Ccnh, Ccpg1, Cd276, Cd302, Cd55, Cdh18, Cdk5r2, Cds1, Cdsn, Celf4, Celsr2, Cep126, Cfap20dc, Chac1, Chchd10, Chchd6, Chmp2b, Chrd, Chrna5, Chst1, Clec2l, Clgn,
Clpb, Clu, Clybl, Cngb1, Cnih2, Coch, Col22a1, Col5a3, Cpq, Cr1l, Creg1, Crem, Crls1, Csn3, Cth, Ctsl, Cxadr, Cyb5r1, Cycs, Cyfip2, Cygb, Cyp27a1, Cyp39a1, Cyp4b1, Dcp1b,
Dda1, Dgat1, Dgat2, Diablo, Dkkl1, Dok7, Dpp7, Dpy19l1, Dpysl5, Dram1, Dtd1, Dtd2, Dubr, Duoxa1, Dusp22, Ebpl, Eda, Edil3, Eefsec, Efhd1, Efna3, Egfl7, Elapor1, Elovl4, Emc2,
Enkur, Enpp5, Epas1, Ephb2, Erbb3, Erc2, Ermp1, Ero1b, Esx1, Etfrf1, Extl1, F5, Faah, Fabp4, Fam131b, Fam131c, Fam13a, Fam167a, Fam169a, Fam171a1, Fam171b, Fam199x, Fam221a, Fam229b, Fbln1,
Fbxl16, Fbxo2, Fbxo8, Fcho1, Fetub, Fez1, Flt4, Foxo6, Frmd4b, Frmd5, Fsd1, Fxyd6, Fyn, G6pc3, Gadd45a, Galm, Galnt3, Garem2, Garnl3, Gca, Gdap1l1, Ggct, Ggh, Ggt7, Glce,
Glrb, Glrx, Gng10, Gng2, Golm2, Gpm6b, Gpr137b, Gpr137c, Gpr155, Gpr162, Gpr39, Gpr85, Gsdma2, Gsdme, Gstm2, Gstt1, Gypc, Hacd4, Hapln4, Hcfc1r1, Hck, Hcn2, Hebp2, Hmgn3, Hmgn5,
Hoga1, Hormad2, Hoxb13, Hpse, Hspb1, Hspb8, Ica1, Ifi27l2b, Ifnar2, Ift57, Igf2, Iglon5, Il1rn, Inpp5j, Insl6, Iqgap2, Irf8, Itga2, Itga6, Itm2a, Itm2c, Jam3, Jmjd8, Kcnh3, Kcnn3,
Kcnt2, Kdr, Kif1a, Kiz, Klhl29, Klhl36, Klhl7, Klk8, Knstrn, Krtcap2, L1cam, Lad1, Lama2, Lamb3, Lamp1, Lck, Lgmn, Lmbr1, Lpcat4, Lrfn1, Lrp11, Lrp2, Lrrc15, Lyplal1, Lzts1,
Man2b2, Manba, Map7, Marchf9, Mboat2, Mcam, Mcub, Mdh2, Med12l, Med30, Mef2b, Meis3, Mettl26, Mfap3l, Mgat4a, Mgll, Mgst1, Mitf, Mlf1, Mmp25, Mogat2, Morc4, Mospd1, Moxd1, Mpp3,
Mpzl1, Msi1, Mtch2, Mtfr2, Mturn, Mxi1, Myo7a, Myrf, Nat8l, Ncam1, Ndrg2, Ndrg4, Nebl, Nicn1, Nipsnap1, Nmnat2, Nova1, Npl, Npy1r, Nr1d2, Nrip3, Nrk, Nrn1, Nrxn2, Nt5e,
Nus1, Nxf7, Nxph4, Ogdhl, Olfm1, Oxnad1, Papss2, Parm1, Pcbp3, Pcdhb4, Pde10a, Pde1b, Pdia5, Pdzd2, Pex7, Pfn2, Pgap1, Phlda2, Pianp, Pias2, Pik3r5, Pir, Pkhd1l1, Pkia, Pla2g12a,
Pla2g4a, Pla2g7, Pla2r1, Plaat3, Plagl1, Plch1, Plekha6, Plppr2, Pls1, Pon2, Ppef1, Ppm1e, Ppm1j, Ppp4r4, Prcp, Prdx3, Prdx4, Prdx6, Prokr1, Pros1, Prpsap2, Prss16, Prxl2a, Ptch2, Pter,
Ptpn7, Ptprn, Pwwp3b, Pycr1, Pyurf, Qpct, Qsox2, Rab27a, Rab28, Rab37, Rab39b, Rab3b, Rab3d, Rab6b, Rabac1, Rack1, Radx, Ralgps2, Rbbp8, Rbm11, Rbpms, Rcn2, Rdh12, Ret, Retsat,
Rgs10, Rhbdl3, Rhd, Rhof, Rhpn2, Rida, Rims2, Rnase4, Rnf128, Rnf130, Rnf141, Rpl28, Rpp40, Rps16, Rps6ka6, Rragd, Rspo1, Rtl8a, Rtn4rl1, Rtn4rl2, Rundc3a, Rundc3b, Saraf, Saxo6, Scamp5,
Sec14l2, Selenom, Selenop, Sema3g, Sema4d, Sema4f, Sema4g, Sepsecs, Septin3, Septin4, Serpini1, Sfxn4, Sgcb, Sh3bgrl2, Sh3gl3, Sh3tc1, Shank2, Slc16a2, Slc17a7, Slc22a17, Slc25a23, Slc25a39, Slc2a8, Slc30a3, Slc37a1,
Slc39a8, Slc46a3, Slc4a8, Slc50a1, Slc52a3, Slc7a11, Slc7a8, Slc8a2, Smarca1, Smpdl3a, Snhg18, Snrpn, Snx14, Sord, Sparcl1, Spata6, Spata6l, Spock2, Sqor, Srgn, Stambpl1, Stard10, Stard5, Stau2, Stbd1,
Steap1, Stk39, Stmn2, Strbp, Suclg2, Suox, Susd2, Susd4, Svip, Syn1, Syt3, Syt7, Tbc1d7, Tcaf2, Tcf24, Tcn2, Tdp1, Tdrkh, Tfr2, Them4, Them6, Thsd1, Tigd2, Tjp3, Tlcd4,
Tlr1, Tmbim4, Tmem106c, Tmem117, Tmem121, Tmem147, Tmem151a, Tmem169, Tmem209, Tmem255a, Tmem260, Tmem37, Tmem38b, Tmem41a, Tmem74, Tmem9, Tmod2, Tmsb4x, Tmx2, Tnfrsf9, Tomm20, Tpd52l1, Tpp1, Trib3, Trim2,
Trim32, Tspan2, Tspan6, Tspan7, Ttc12, Ttc13, Ttll7, Tubb3, Tubb4a, Tusc3, Txlng, Txndc16, Ubqln2, Uchl1, Ugp2, Ulbp1, Unc5b, Upp1, Vezt, Vnn1, Wdr17, Wnt4, Wnt6, Xkr5, Zc4h2,
Zdhhc2

Gene list: Genes Up-Regulated In Trichostatin A Treated STHdhQ111 Vs Control GSE129143
Study: GSE129143
